# Trametinib_HS-578T

Organism: Homo sapiens
Source: Harmonizome dataset Tahoe Therapeutics Tahoe 100M Perturbation Atlas
Set type: drug perturbation
Association: gene-drug perturbation associations by differential expression of gene following drug perturbation
Measurement: gene expression by RNA-seq

Trametinib perturbation in HS-578T cell line (Tahoe Therapeutics)

Increased expression (100):
MYH9, COL1A1, PSD3, SOD2, ACTG1, TIMP3, EEF2, TPM4, PLEC, TGFBI, DPYSL3, TRIO, CALD1, FLNA, DST, CFB, ATP2B4, PLOD2, FN1, CSF1, COL5A1, FBN1, RPL3, COL6A3, HDAC9,
NKAIN3, LPP, FBXO32, NREP, IGFBP3, MYOF, TNS3, PIEZO2, YWHAH, AHNAK, CAVIN1, CALR, COL3A1, PARP14, DCLK1, HNRNPH1, SQSTM1, EEF1A1, ACTN4, ZFPM2, SAMD4A, STC2, PPP1R15A, PALLD, SULF1,
JAG1, PRKCSH, ENAH, HLA-E, GBP2, RIGI, IFI44L, OPTN, FOXP1, RSAD2, TNS1, NPM1, COL5A2, CUX1, TRAM2, B2M, COL4A2, ZMIZ1, HSPA8, CCDC80, IFIT3, AP2M1, CAMK2D, IFIT2, ABCA1,
COL4A1, ZMAT4, AOPEP, PARP9, ATXN1, LMNA, COL6A2, IFI6, LIMCH1, CSGALNACT1, CNOT12, PRUNE2, PHLDB2, HNRNPA1, MICAL3, HNRNPU, SLC39A14, COL7A1, ADAMTS2, SLC12A8, NCOR2, CNTN5, SAMD9, PABPC1, APP

Decreased expression (100):
CXCL8, SERPINE1, CDH13, HSP90B1, MT2A, HSPA5, CD44, STC1, SPARC, HMGA2, ITGA2, GAPDH, PDE10A, TFPI, NALF1, ASPH, GOLGA4, TM4SF1, ERRFI1, ATP13A3, TMSB10, NDRG1, ELL2, WWTR1, FTH1,
EFNA5, IER3, HYCC1, F3, NAMPT, LIMS1, MAP4K4, LMAN1, EGR1, DLG1, P4HB, ANTXR2, ECE1, DOCK5, KCNMA1, ZSWIM6, TIMP1, CAMTA1, IL6, PHLDA1, DCBLD2, CANX, RERE, VEGFA, KMT2E,
TMEM158, RASA2, MTSS1, SLC5A3, TTC3, COG5, HMGA1, ITGB1, IL6ST, MRPS6, SLC4A7, KDM7A, RUNX1, POSTN, BBX, PPFIBP1, GOLGB1, RTN4, CLMP, FNDC3B, TMEM165, PRELID2, RBMS3, RRBP1, PDIA3,
OSMR, FBXL13, VIM, RAB2A, JARID2, BNIP3L, SPAG9, RPS8, SEC24A, SMYD3, ZBTB38, RPL35A, ALCAM, GRB10, PAPPA, EVI5, NR3C1, ARFGAP3, DPYD, PTGS2, EXT1, NKTR, SEC24D, AP3B1, RABGEF1
